PRE-084
Homo sapiens, Enrichr library LINCS L1000 Chem Pert Consensus Sigs

Set type: genes differentially expressed after treatment with a drug or compound
Resource: https://maayanlab.cloud/sigcom-lincs/#/Download

Up-regulated or higher (244):
BLNK, POMZP3, ATAT1, CHGB, ITGB3, ZNF266, RAD23B, LGALS4, NFIB, RTN1, IL6ST, SERP1, HBB, FABP4, FOSB, GASK1B, SELENOT, SLN, OLA1, ADAT1, ZNF185, CALB2, TFPI2, PF4, CLEC7A,
PHB2, SRGN, HBD, EEF1E1, PRPF4, IGFBP2, FGFR2, CA9, GYG1, GMNN, CCNB1, TNFRSF11B, LSM5, LILRA2, LPAR6, NCAM1, PLCB3, AMMECR1, TGFBR3, THBS2, SNAP25, RBM47, SULT1C2, GDI2, GTPBP8,
KLF3, PIK3CD, PAK2, DENND1A, RIN2, LGR5, ATP11B, PLAC8, GRHL2, ZYX, MINDY1, IFI6, GABRP, HMGA1, EIF4B, SLC5A6, GNG11, NAP1L2, EIF2S3, DAP, C5AR1, SLC48A1, ODC1, ALDH1A1, GALNT7,
KANK1, PLBD1, ZFP36L1, DNAJA3, CXADR, TROAP, PDLIM3, MYBL1, PRKD1, NUSAP1, CDC20, SPRR3, TLR4, ADAM10, CES2, ARHGAP29, CSTA, RBKS, MCM6, SF3A2, NOVA1, TIMM9, NBEA, MAOA, TNIK,
MGP, SMC1A, LYRM4, HMGN4, CCL5, COL4A6, EXT1, NEDD9, PCBP2, CDK14, BZW2, AKAP12, DUSP5, F5, MYLK, TSPAN8, EFEMP1, LONP2, SPP1, MAL, CAP2, GTSE1, PTPRM, PAX8, MORC4,
ST3GAL5, TCEAL2, MNDA, HOXC6, GOLGA8A, GLDC, MYOF, ACOT9, FCN1, FHL1, RRM2, PRUNE2, NRGN, DLK1, PTCH1, PKIA, PIGB, FLNB, POLE3, DEPTOR, CMPK1, P2RY13, CNTN1, ZNF432, TMSB15A,
MYBPC1, FASN, LYZ, L1CAM, ADIPOQ, GALNT3, HSPA8, GPRASP1, LAMC1, CX3CR1, JUND, UCHL1, CXCL12, SEMA3C, FCGBP, AKR1B10, CENPE, PCCB, SAMHD1, NCAM2, PLEK2, SLC22A4, QPCT, SLC25A46, TGM2,
CDC42SE1, POSTN, KCNJ16, PAX5, ABCC3, UBE2E3, NTRK2, ZBTB18, KRT23, MUC5AC, CSAD, SRRM1, RELN, HSPA4, CDKN1B, GRB7, OXTR, NRP1, WT1, UGDH, EFNB3, ZFPM2, PLA2G2A, ARNT2, IL1RN,
FUT9, ABCF3, MTMR11, TENM1, CCL2, DLG1, BANK1, SHTN1, FN1, CYTL1, COBLL1, COL4A5, CNPY3, RALYL, ZIC1, SLC7A7, FOSL2, BID, PPBP, PEG3, PROM1, SLC25A6, ARHGAP6, CTNNAL1, SORL1,
NELL2, PSCA, CCDC85B, TFF1, CHST2, CYBB, STEAP1, HNRNPL, EIF4G1, DPYD, DIPK1A, KRT18, CBX5, PIP, ALDH3A1, RRAGA, ARF3, ABHD14A, AIM2

Down-regulated or lower (250):
AOC1 ANO10 CREG1 MAP2K6 CEACAM6 EDN3 TGFBI KLF5 TMEM158 PLK2 THY1 AHCYL2 HLA-DPB1 NPC1 C4BPA SERPINF1 AKR1C3 NOTCH3 CHAC1 TPSAB1 LITAF GRSF1 EPHA3 TMEM176B LCN2
SFTPC SQSTM1 CPA3 ZNF264 CD69 GNAI1 SLC3A2 TLK2 OXA1L ASRGL1 DDX3Y LGALS3BP PCOLCE PDE8A YTHDF1 SWAP70 FOXC1 DCUN1D4 CXCL1 GADD45B ARHGAP44 PTK2 PCYOX1 CPM CDK2AP1
RHOBTB3 CRELD2 AVPI1 EPHX1 SERPINB4 LAMA3 CRABP2 KLF10 HP EIF1AY TMEM14A MDFIC CADM1 POPDC3 SLC34A2 PAPSS1 KYNU LGALS1 GGH CLIC5 DIXDC1 PLAU BAX EIF4A3 CST1
CYB5R1 TIMP3 CEBPB SPAG9 ADIRF NDRG1 GSTZ1 SERPINB3 GCG IRX5 RTN2 RNF13 HERPUD1 CAB39 PGBD5 SLC47A1 CCN2 SCGB2A1 TSPAN12 HLA-DQB1 RPA3 AKR1C1 NOTCH1 YME1L1 SLC2A10
MT1F RARRES2 FGG PLAUR CYP4B1 ID3 CTSD PARM1 SFTPB S100A10 PLTP ANKRD10 SCD OXCT1 RCAN1 ACP5 FBLN5 LTBP1 CKB TIPARP KIFAP3 HSD17B6 ID1 TPSB2 FOXF1
SERPINA5 PTTG1IP MFAP2 SLC35G2 RAB11FIP1 ETS2 PDE4DIP RUNX1 IDO1 MALL HMGB3 FKBP1B ETFB RABAC1 GEM HEY1 SCYL3 ID2 NPR3 CFB MED13 GSTP1 ENPP2 NUDT9 TFDP1
CREB3L2 INHBA SOD2 NR3C1 CAVIN3 TMEM176A PCOLCE2 WIPI2 CLU PSTPIP2 NSF TENT5A TUBB6 CLEC3B KDM5D SMPDL3A JUN MT1E PDE4A ABCG1 RGCC SNAI2 SLPI GPR37 ZW10
CLDND1 FAP TFF3 AKR1C2 SLC30A1 CXCL3 SFRP4 SFTPD DLX2 RBPMS RPS4Y1 PKIG CRIP1 WASL IL1R1 RUNX3 TP53I3 GPR137B APOC1 GAS6 S100A6 PLPP3 CRK SFTPA2 DSE
P2RY14 MT1X CXCL14 SLC6A14 CXCL2 MZB1 EMC2 ALDH1A3 MGLL GADD45G ALDH7A1 MBNL2 MS4A12 TPBG GPRC5A CEACAM1 ST6GAL1 ST6GALNAC2 FXYD3 SRD5A1 FGFR4 COMP MYO1B RAMP1 TMEM47
PID1 WNT5A ACLY LAPTM4B CP UBE3B TSPAN3 CLCA4 DNAJB6 ZNF652 SERPINA3 EFNA1 PAFAH1B1 FOLR1 FABP5 WFDC2 CTSA RPS6KA2 TRIM36 STC1 MT1HL1 OSBPL1A CCL18 FGFR3 C1QB
